LRRK2 DOMINANT NEGATIVE MUTATIONG2019S HOMOZYGOUS HUMAN GSE33298 SAMPLE 1741
Homo sapiens, KEA3, kinase perturbations GEO library

Content: genes that change after a single kinase is perturbed (GEO study)

Genes (263):
ABLIM1 ACAT2 ACP6 AEBP1 ANP32E APLNR APOBEC3B ARHGAP22 ARHGDIB ASPN ATP6V0E2 ATP6V1G2 BACE2 BEX1 BEX4 BNC1 BZW2 C11orf71 C1orf54 C21orf91 CADM1 CAND2 CASP1 CCL2 CD14
CDH4 CEP70 CFH CFHR1 CHST15 CLEC2B CNIH3 COL21A1 COL4A5 COL6A3 COL7A1 COLEC12 CORO2A CORO2B CPNE1 CRIP1 CRYBG1 CSPG4 CTF1 CXCL1 CXCL14 CXCL2 DDX60 DEPP1 DHCR24
DHCR7 DLEU1 DMD DNAJC22 DNALI1 DUSP10 ECH1 ECHDC3 EFHD1 EHD3 EMCN ENPP1 ERAP2 EVI2A F2R FABP5 FBL FDFT1 FDXR FGD6 FHL1 FLI1 FOXF1 FOXM1 FUT8
FZD2 G0S2 GABRA5 GALNT6 GBP1 GBP2 GCNT1 GEM GIPC2 GPRC5A GPX7 GRP GSTA4 GSTT2 GUCY1B1 HCFC1R1 HERC6 HLA-DPA1 HLA-DPB1 HMGCR HOMER2 HOXC10 HOXD10 HOXD11 HOXD4
HSPB3 HTR2B IFI16 IFIT1 IFITM1 IL6 IL7 IL7R IMPDH2 INSIG1 IRAK3 ISG15 ITGA3 ITGA8 JCHAIN KBTBD11 KCNMB4 KIF13B KIF20A KRT18 KRT19 KYAT3 LBR LDB2 LPAR6
LXN MAB21L1 MAFB MAGED4B MATN2 MC4R MEST MGP MLPH MMP3 MOK MSMO1 MTUS2 MX1 MX2 MYRIP NCAPD2 NDN NDNF NDP NES NETO2 NLGN1 NOP53 NPM3
NR1H3 NR2F2 NRN1 NTHL1 NXN OLR1 OXTR PCLAF PDE1A PDGFC PDLIM1 PENK PGD PGF PHLDA1 PIMREG PLAC8 PLK2 PMAIP1 POLG2 POSTN PPT1 PRKAR2B PSG4 PSG7
PSMB8 PSMB9 PTGFR PTN PTPN20 PTTG1 PYCARD QPRT RAMP1 RASGRP1 RBM47 RELN RGS2 RHOB RIGI RNF128 RNF32 RTP4 RUBCNL RUNX3 S100A3 SALL1 SALL2 SCD SCG5
SCN1B SELENBP1 SELENOP SERPINB7 SERPINF1 SESN1 SHROOM2 SIGIRR SINHCAF SLC14A1 SLC16A5 SLC1A3 SLC24A3 SNCAIP SNRPA SORBS3 SOX11 ST3GAL5 ST6GALNAC5 STEAP3 STK26 STXBP6 SULT4A1 SYNPO SYNPO2L
SYT11 TACSTD2 TBC1D2 TBX3 TCIM TECR TENT5A THYN1 TJP2 TK1 TKT TMEM35A TMEM97 TMSB15A TMSB15B TNC TNFAIP8 TNFSF4 TNS2 TOM1L1 TOX TPD52L1 TPK1 TPM2 TRHDE
TRIL TRIM14 TRPV2 TSPYL5 TTC12 UCP2 VCAM1 VWA5A WNT5A ZFP37 ZIC1 ZNF22 ZNF74
